Gene list: halcinonide-6040
Species: Homo sapiens
Database: Harmonizome dataset CMAP Signatures of Differentially Expressed Genes for Small Molecules
Set type: small molecule perturbation
Association: gene-small molecule associations by differential expression of gene following small molecule perturbation
Measurement: gene expression by microarray

Increased expression (99):
AGFG2, AHSP, AIF1, ALOX5, AMBP, ARHGAP1, ATRX, BCL6, BLTP1, C10orf95, CD200, CDHR1, CHODL, CHRNE, CLIC5, CR1, DCT, DCTN2, DDO, DENND6B, DEPP1, DMP1, DNAI2, DUSP26, ELOVL2,
EMP1, EZR, F2RL2, FASLG, FBXO21, FCAR, FGD1, FRMD8, FRMPD1, FUT7, FXYD5, GABRR2, GPR137, GPR143, GPRIN2, HGF, ICOSLG, ITPR2, KCNMB1, KCNN1, KLHL25, KLK2, LAMP1, LINC00260, MAGEC3,
MAPK14, MAPK7, MTSS1, NKTR, NPHS2, NR6A1, NRF1, OCLM, OLFM1, P2RY11, PCDHB12, PKD1, POU3F4, PPP2R3B, PSMB1, PTPRJ, PYY, QPCTL, RFPL3, RPH3A, RPL7, RPS4Y1, RPS6KA2, RXRB, SAG,
SARM1, SERPINB3, SIT1, SLAMF8, SLC2A3, SLC4A1, SLC52A1, SLCO2B1, SPRR2B, STK24, SYNPO, TAPBP, THBS1, TM4SF1, TM4SF5, TMT1A, TSPOAP1, UNC5B, WDR55, XIAP, XRCC6, ZMAT4, ZNF343, ZNF646

Decreased expression (100):
STARD5, B4GALT2, PNPLA6, PADI1, INO80D, SLC12A9, ADGRE5, UPK3B, KYAT1, POMT2, DNM3, LOC390998, OGFRL1, FER, DHX35, ZSCAN31, SH2D4A, PLEKHG6, SLC25A23, ERMAP, DGAT1, CACNA1H, DSCAM, NEIL3, STX1A,
NRGN, ZNF34, NDOR1, POM121, SLC3A1, PYCR3, BAHCC1, CD8A, TUBA3C, ABHD14A, SHARPIN, ANXA2P3, CACNA2D2, LMO2, H2BC4, MOSPD3, TBX19, CAPN15, H4C5, CRYBB2P1, RNF208, GLCE, MXD3, BAHD1, ALOX15,
DNM1, ZNF350, OTUD3, TMA16, ZNF532, CDK3, GID4, HNRNPA3P1, SLC27A6, CLN6, ZSCAN26, H2AC14, DNMT3A, RRAGB, ZDHHC14, TPRA1, PHC1, SCN1B, VPS9D1, CAMK1, KDM5C, F3, PLEKHB1, ERO1A, CRLF1,
TAOK1, AOC2, PCDHA5, ZNF37BP, CYP7B1, FAM204A, NUDT18, ADTRP, SEZ6L2, BGLAP, SPTBN2, CCP110, FAAH, ZNF551, PRMT7, FGL1, SUN2, ACTL8, SLC17A2, PIK3R2, LTBP2, HDAC5, TMPRSS4, YY2, C5AR2
